Organism: Homo sapiens
Source: Enrichr library LINCS L1000 Chem Pert Consensus Sigs
Set type: genes differentially expressed after treatment with a drug or compound
Resource: https://maayanlab.cloud/sigcom-lincs/#/Download

Up-regulated or higher (248):
A2M ACAT2 ACO2 ACSL1 ACTA2 ACTG2 ADCY1 ADGRF5 ALDH6A1 AMZ2 ANOS1 ANXA6 AOC1 APH1A APOLD1 APPBP2 ARHGDIB ARL6IP5 ARPP19 ASPN ATP5MC2 ATP6V0A4 ATP8A1 BAD BASP1
BCAS3 BHMT2 BRIP1 CACNA2D3 CAMKK2 CAP2 CAPN6 CAPZB CCNI CD27 CD302 CD44 CD93 CDH16 CDHR1 CENPU CFDP1 CKB CLDN8 CLOCK COG7 COL15A1 COL4A2 CPE CRK
CRY1 CTBP2 CTSH CXCL1 CXCL14 CYP1B1 CYTL1 DCAF7 DCHS1 DDX3Y DHDDS DIPK1A DLD EDN1 EFNB3 EIF1AY EIF5A EPAS1 EPB41L4B F2R FAM131A FASN FGD6 FKBP5 FOXG1
FSD1 GALNT11 GALNT3 GATA3 GEM GGPS1 GNAS GOLM1 GPR183 GPX3 GREB1 HEATR6 HIGD2A HNMT HOXB13 HOXC6 HPD HSD11B2 HSD17B6 HYAL1 IFIT1 IFT57 IGFBP5 INHBB JAK1
KCNJ16 KDM5D KIAA0513 KIF5C KLK2 KLK3 L1CAM LEFTY1 LRCH4 LRP2 LRRN3 MAOA MEPCE MFAP4 MGP MRPS16 MSMB MUC2 MYH11 MYO1B NBEA NCAM1 NCAN NEBL NEDD4L
NFIB NFKB2 NINJ1 NME4 NNAT NPDC1 NPY NPY1R NR2F2 NRCAM NUAK1 OAZ3 OCA2 OGFRL1 OLA1 OLFM1 OLFM4 OSMR PALLD PBX1 PBX3 PDCD4 PDE1A PDE2A PDLIM3
PEBP1 PITPNC1 PLK2 PLN PLSCR1 PLVAP POLG2 POLR2J PPM1D PPP3CA PRKACB PRKCD PRKRIP1 PRPH PRSS8 PSD3 PSMC5 PTGER3 PTGER4 PYCARD RAB25 REEP1 REL RETREG1 RGS10
RGS5 RNASE6 RNF139 RPS6KA1 RPS6KB1 RTN1 SCUBE2 SEC62 SFRP1 SH3BGRL SHB SHC1 SLC3A1 SLC44A4 SLC4A4 SLC6A15 SLCO2A1 SLIT2 SMARCD2 SMURF2 SOBP SORD SPARC SPARCL1 SPATS2L
SPINK2 SPINK4 SRPK2 STC1 STK39 STUB1 STX1A SUV39H1 SYTL2 TACC2 TACSTD2 TAGLN3 TANC2 TAOK3 TARBP1 TBC1D16 TBC1D31 TBC1D8 TBC1D9 TBL1X TCF7L1 TCIM TESC TFF1 TGFBR2
TH THBS1 THSD7A TLK2 TMEM158 TMEM160 TRAPPC6A TRIM37 TSPAN1 TSPAN9 TUBD1 USP7 USP9Y VAMP8 VPS28 WFDC1 WIPI1 ZBTB16 ZBTB18 ZBTB38 ZNF277 ZNF652 ZNHIT1

Down-regulated or lower (242):
GPATCH8, TPM2, PERP, SEH1L, TRMT13, FABP5, PTGS2, S100A8, GSPT2, ID4, STEAP1, TPBG, HBB, SCGN, PLEKHB1, LAPTM4B, LTBP3, CAV1, SERPINA1, ALDH5A1, KIF4A, SLC30A1, LSM1, MAGEA6, CXCL5,
PIM1, GBP2, HPGD, CKS2, CCNB1, NSG1, RNASE1, SNX7, AHSP, FGFR3, ITGAE, MT1M, WNT5A, MN1, HBD, LTBP2, MT1G, PDLIM5, ZNF586, FRY, KLK5, EPB42, GLDC, TES, KRT23,
GATM, CTSB, PAK1, TGIF1, ABCC1, PCNA, USP6NL, CA2, SLC39A14, KLK10, ZBED2, CASP4, TSPAN7, ADAMTS1, TUBB2A, VAT1, SLC38A6, SERPING1, OGT, DSE, CEBPA, TMEM45A, YWHAQ, CXCL11, S100A7,
IL1R1, MT1HL1, SLCO4A1, UFM1, MAGEA3, MXRA7, MT1X, AKR1C1, AMIGO2, TUBB6, TNFAIP2, RABGGTB, TMOD1, XK, LYPD1, TF, GCLM, RNF128, MAGEA12, SCGB2A1, AQP1, TOR3A, ZNF117, HSPH1, ADIRF,
SMOX, EML3, MAGEA1, CFH, PPIF, GTF3A, NFE2, SLC38A2, F13A1, GBP1, BLVRB, TNFRSF21, CFI, XPO7, RGS2, CSTA, IGFBP6, AKR1B10, PHLDA1, JMJD6, MKNK1, COL3A1, TCEAL9, OXTR, PRDX4,
FKBP1B, CLIC5, SST, TLE4, SMC1A, STK26, MYRF, DHRS2, LBH, PLBD1, UBQLN2, C1S, MET, CXCL10, TPM4, CDC25B, BCAT1, IL32, SEMA5A, ALDH1A1, KAT2B, RADX, STK32B, SLC2A1, CPOX,
TTC28, RCAN1, MYC, GDF15, KDM6A, RBP1, TNNT1, KLK8, AKR1C3, HUWE1, PLS3, TRIM16, BTG3, KRT17, SERPINB1, ETNK1, LCN2, SERPINB3, UBA1, JRKL, GLS, GZMB, KRT16, IRF1, MALL,
DOCK10, SLC19A2, RAI14, DIRAS3, KRAS, IMPA2, CRCT1, PPOX, DCN, GPX2, ANPEP, MACF1, PKM, CAPRIN2, TEX10, KLK6, TXN, MDN1, CAV2, SPRR3, ALAS2, DPYSL3, SPRR1B, GOLT1B, TRIM58,
S100A9, SLIRP, MME, SLC7A1, PPBP, ARID5B, DEPP1, GSTP1, QPCT, TFF3, CDC20, HMOX1, ZNHIT6, ABCA8, CNN3, TAL1, DNAJA3, TRAM1, HOXB2, CHORDC1, CHI3L1, AKR1C2, SERINC5, PDGFD, KRT14,
MUC16, S100A12, XBP1, OLFML3, NFKBIB, IDH3A, CFD, ALCAM, AKAP12, SLC16A1, GAB2, ELANE, NRIP1, FGFR1, KRT18, SELENOP, MDK

Gene set: Methoxypyruvic-Acid
